Gene list: H2AB1
Species: Homo sapiens
Database: Harmonizome dataset CM4AI KOLF21J CRISPRi Gene Perturbation Atlas
Description: H2A.B variant histone 1 (NCBI Entrez Gene Database, 474382)
Set type: gene perturbation
Association: gene-gene perturbation associations by differential expression of gene A following perturbation of gene B
Measurement: gene expression by RNA-seq

Increased expression (251):
SLC6A3, GFAP, OLIG1, ASB17, MYCT1, SLC39A5, RFPL3, SFTPD, TDRD6, GLRA3, RGPD4, UCP3, GJB4, TREM2, ALG1L2, CD19, PON1, SLC35G5, CCNB3, CLEC19A, OR10A6, EPB42, TMEM191B, PSCA, TTLL8,
SHE, EMCN, DDX53, ERAP2, SNAI2, AMIGO3, TSSK1B, NLRP3, MMP12, ANXA9, ADAM29, SPAG6, MYL4, S100A3, TMEM121, TBATA, BHMT2, ATOH1, AVP, PRDM12, LGALS2, OVCH1, ETV2, OR10G3, LY6S,
CLDN14, ALX4, OTOR, STX11, CYP2C9, TTR, LY6H, KCND3, TBX10, ABO, C2orf72, OPRM1, INSYN1, NFILZ, CBY2, CFAP206, CHCT1, CBLIF, H3-5, H1-6, EIF2S3B, DDC, F5, MROH5, TUBA4B,
IRF5, TUBA3E, POMC, OASL, PCDHA3, LIPC, TBX21, COL19A1, CD5, LURAP1L, DAO, IL31RA, LGSN, GPR85, FGFBP2, EXOC3L4, GJD2, C6orf118, FAM186A, KLRF1, TPTE, C1orf162, SLC6A1, FNDC9, TRIM50,
KAZALD1, UGT2B11, ADAM7, OTOP3, TDRD10, PLET1, SPINK9, NANOGNB, NOBOX, GCOM1, GFI1B, CLDN34, AMIGO1, LYPD5, CSTA, QNG1, PRSS37, PGR, CRHBP, CPA3, INPP1, PTPN20, IL19, TEKT2, SVOP,
HELT, KIAA1210, CNGB3, P2RX3, RRH, PRR35, VWA3B, SIGLEC15, MORN5, GLRB, IRGM, KCNV1, LMOD2, RASGRP3, TAT, KLK14, DCAF12L2, KRT222, ANKRD33, MB, ASAH2, MC5R, ZNF831, CHRM1, CARD9,
RNF224, GBX2, EPX, PPEF2, GPRC6A, ESPNL, STMND1, SERPINB3, OR9Q1, TGM4, CPO, CAPSL, MAGEA12, OR2AG1, TUBAL3, PIP4K2C, BTG4, DNAJC22, PRAP1, GALNT15, NECAB2, DNAJC15, PARP10, TMEM61, WFDC1,
RHOB, ATP8B3, PRDX1, SLA, MRPS10, TRIP11, LIPT2-AS1, BANK1, CDK15, BTN1A1, MMP28, LDLRAD2, SPMIP6, PRSS53, TAS2R31, CTIF, OCA2, MAPK8IP1, RPS24, AURKB, SRGAP3, AMBP, OTP, APBB1IP, RBSN,
ZC3H12B, FKBP3, TMEM177, SEC61G, ANKRD28, MIF, UTP23, LRRC28, CKAP2L, ZBED8, RTN3, C2CD2L, SSH3, NOL12, CMPK1, DYNC1I1, CNTFR, MARCHF2, RPLP2, LARS1, ARF5, RPL37, CANX, OTUD3, TNIK,
CDK18, DGUOK, UNC5A, ZNF221, MALRD1, SOX13, MAPK3, ADSS1, EDARADD, IMMP1L, RAP2B, SH3BGRL3, INPP5A, CYTL1, PPDPF, PTMA, UQCRC1, EMC9, RPL24, TIPARP, ETV1, GTF3C6, DPY19L1, TRIM59, BMPR2,
CUTC

Decreased expression (109):
ABCB1, ENGASE, CACNA1F, TMEM191C, FLT3LG, EMP3, SPMIP2, RBFOX1, PDGFRB, WBP2NL, GMFG, PHOSPHO1, CPZ, B3GNT3, GPRC5A, ADAM20, MSH4, MOGAT3, ARHGEF17, GABRA2, C17orf113, PNMA8C, CCER2, WDR64, REC114,
TLE6, IL4I1, ABCC9, BTN3A3, FRMD1, LRG1, CLIC5, SMKR1, LYG2, ABTB1, PCDH12, CIMAP2, ETNPPL, GABRB1, DAPL1, BHLHA15, EXD1, GBX1, DNAJC4, SLC5A5, RCOR1, KCTD6, ENHO, OSER1, SNAPC5,
TENT5A, AP2S1, CHCHD2, FICD, ASXL1, MGME1, SLC39A1, AKIP1, PREX2, SIRAL1, ITGA5, DGCR2, NCAM1, NDUFAF7, RNF122, PIK3CA, BMP1, NEURL1, CR2, GNMT, AURKA, FLVCR2, ANKRD26, NDUFB5, GCNT7,
ZNF341, RPS6KC1, ZNF384, ZNF829, ZNF227, RGS14, PLCL1, CHP2, H2BC7, ENPP4, NTNG2, ETF1, HTR2B, LRRC39, ARL11, INSYN2B, HPD, STAB2, NAT1, KIFC2, PRDX4, TSPAN3, ZBTB6, PARD6A, ACADSB,
SUSD3, IFITM1, ZNF800, SIT1, CREB3L4, OTUB1, ZCCHC8, KCNMB2, ITPA
